Set: endometriosis DOID-289 human GSE6364 sample 945
Species: Homo sapiens
Database: Enrichr library Disease Perturbations from GEO
Study: GSE6364
Set type: genes differentially expressed in disease samples or models against controls
Resource: http://www.ncbi.nlm.nih.gov/geo/

Up-regulated or higher (282):
TMSB4X, WNT5A, PPIL3, DNM3OS, BNIP3L, RPS27, SNRPG, DDX5, KRT18, HSPE1, RPL13AP6, IGF1, ANXA2, VAMP8, PPP1CB, ATP5IF1, AMY1A, IDO1, PSMA2, FTL, CTSL, GJA1, OSTC, ACTR3, MUC16,
CLSTN1, FTH1P5, ITM2B, COX6C, PSMC1, TOP2B, LGR5, RPL27A, GZMA, HLA-DRA, RPL23, SCGB2A1, PSMA7, TMEM260, APOL1, TBCA, PROM1, HNRNPA3, NFKBIZ, GTF2H2C, TM9SF2, TACSTD2, SLC40A1, MT-ATP6, HSP90B1,
SEC61G, ODC1, HSPA5, CAPZA1, IER2, RPS5, CDC42, SRGN, KPNA2, FOSB, HNRNPH1, C1QA, HSPA8, MT-ND4, EPCAM, OAZ1, EGR1, RPL38, SKP1, RPS29, AMZ2, PTGS2, TIMP2, FOS, CREG1,
CNN3, MORF4, PLAT, RPL19, SPP1, CAT, TIMM8B, CP, PSAP, LOC100505497, PSMB4, RPL30, TYROBP, UQCRQ, PIGR, RPS17, SPARC, ARPC2, ATP5F1B, PAM, RAB31, LGALS3, MYL12B, RPS9, MT-ND3,
ISCU, HMOX1, MMP7, CTHRC1, AKAP19, HBB, HIF1A, CDC42SE1, CTSK, CFI, RTN4, RPL34, HLA-DRB1, IGLC7, CLIC1, FKBP9, UBE2Q2, RPS11, DCN, PGAM1, NUS1, IFI30, CLDN10, GPX1, H3-3B,
MT-CO1, OPHN1, LTF, TFF3, DCAF6, VCAN, SEMA5A, TSPAN1, LCN2, RBX1, MT-CO3, KIAA0894, PPA1, LGMN, CHP1, HLA-DMB, SLC26A2, YBX1, ZBTB38, BZW1, CD14, SERPING1, RPL24, GLRX, SNX3,
H4C3, PSMD2, CD24, ALDH1A2, SRP9, EIF1, LOC100134445, IGFBP7, DEFB1, RPL27, RPL26, IGHG2, NPC2, NOTCH2NLA, PGRMC1, HBA1, SEC61B, TUBA1A, PTPRO, YWHAZ, BPIFB1, MUC5B, RPL28, SCOC, PARP4,
LGALS1, MDK, TMEM123, RPL9, S100A8, RPS26, PTTG1IP, RPN2, ALDH1A1, AGR2, PRR11, YWHAQ, CTNNAL1, RPS16, C3, ARPC3, SARAF, EEF1A1, LAMTOR5, SCGB1D2, COXFA4, RPLP1, TMEM14C, DNAJB11, LUM,
NDUFA1, LDHA, CTSB, DPM1, CYBA, GPNMB, ST6GALNAC1, C1QC, SLPI, KRT10, RPL4, B2M, XBP1, PSMA6, TMSB10, MT-ND6, ASAH1, CSTB, RPS25, ATP1B3, RPL6, FCGBP, MRPL16, SET, DNAJA1,
LYZ, RBBP7, CALM2, TOMM7, ABRACL, C6orf62, CMBL, FMOD, SMN2, PSMA4, SORD, NID1, MAN1A1, TNFSF10, MUC1, PRXL2A, YWHAE, RPL37A, LOC100288985, PRDX1, SCP2, FOLR1, COL6A3, TMA7, SULF2,
RPS3A, RAN, UBB, LAMB1, SRP14, GOLGA6L5P, SPIN1, UBL5, MORF4L1, RPL5, TCEAL9, ADI1, COL5A2, HEBP2, PTGES3, OCIAD2, TXN, ATP5PD, PAEP, SEM1, ZFP36L1, LYPLA1, EIF3E, WIF1, CCNI,
RCN1, HSP90AA1, PARK7, COL3A1, LINC00621, PFDN5, RPL21

Down-regulated or lower (318):
ACTA2, ACTB, ACTG1, ACTN4, AGPAT1, AGRN, AK3, ALDH2, ALDH9A1, ANAPC4, ANO1, ANXA5, ANXA6, APCDD1, ARF5, ARFIP2, ARHGAP17, ARMCX6, ATF3, ATP5F1D, ATP5MC3, BASP1, BEX3, BHLHE40, BSG,
BTG2, C11orf96, C12orf57, C1R, CAPNS1, CCN1, CCN2, CCND2, CCNL2, CD248, CD81, CDCA7, CDK2AP1, CFL1, CHCHD10, CIRBP, CKB, CNOT11, COL1A2, COL4A1, COL4A2, COL5A1, COL6A1, COL6A2, CPM,
CPXM1, CPZ, CRIP1, CST3, CTSH, CXCR4, CYB5R3, CYFIP1, DDIT4, DDX17, DDX39B, DLX5, DUSP1, DUSP2, DUSP5, EBPL, ECHS1, ECM1, EEF1D, EEF1G, EEF2, EFEMP2, EGR3, EIF3CL, EIF3L,
ELAPOR1, ENC1, ENPP2, EPB41L2, EPB41L4A-AS1, EPHX1, ERRFI1, EYA2, FGF13, FJX1, FKBP10, FKBP1A, FLNA, FXYD6, GABARAP, GAPDH, GCLC, GGCT, GNB2, GOT2, GRINA, GSTM1, GSTM2, H1-0, H19,
H2AC19, H2BC21, H2BC8, HERPUD1, HIGD2A, HINT2, HLA-A, HLA-B, HLA-C, HLA-G, HLA-J, HMGB1, HMGN2, HMGN3, HNRNPA1, HNRNPU, HNRNPUL1, HSPA1A, ID2, ID3, IER3, IFI27, IFITM1, IFITM2, IFITM3,
IGFBP2, IGFBP4, IGFBP6, IHH, ILK, IP6K2, ISLR, ITPA, JUN, JUND, KDELR1, KHDC4, KPNB1, LAMP1, LAMTOR1, LAPTM4A, LBH, LENG8, LETMD1, LGALS3BP, LOC100131564, LOC100505584, LOC100505776, LOC399491, LOC728825,
LOXL1, LRRC37A2, LSM1, MACROH2A2, MAGED1, MALAT1, MARCKSL1, MED24, MFAP2, MGLL, MIF, MIR1244-3, MIR503, MIR503HG, MMP11, MMP14, MMP26, MRFAP1, MSX1, MSX2, MT-CO2, MT-ND2, MT1E, MT1F, MTCH1,
MYL9, MYLIP, MZT2A, NAP1L1, NAXD, NDUFS5, NES, NEURL1B, NONO, NPDC1, NSA2, OAF, OLFM1, OLFML3, OS9, OVGP1, P2RY14, P4HB, PABPC3, PABPN1, PAMR1, PAPSS1, PCDHGA12, PCOLCE, PDLIM1,
PEBP1, PFN1, PGR, PIGP, PIK3R3, PIM3, PKM, PLOD1, PNRC1, POLR2E, PPIA, PPIB, PRDX6, PRKCSH, PRPF19, PSME1, PSMG2, PTBP1, PTCH1, PTGDS, PTMA, PTMAP5, R3HDM4, RAB34, RAB5B,
RACK1, RBP1, RGL1, RGPD8, RND3, RNF167, RPL11, RPL12, RPL18, RPL23A, RPL29, RPL3, RPL32, RPL35A, RPL36, RPL36A, RPL39, RPL41, RPL8, RPLP0, RPLP2, RPS13, RPS14P3, RPS18, RPS2,
RPS20, RPS28, RPS3, RPS4X, RPS6, RPS7, RPSA, RTL8C, SAC3D1, SEC61A1, SELENOW, SERPINA5, SERPINF1, SERPINH1, SF1, SF3B4, SFRP4, SGK1, SLC25A5, SLC47A1, SLIRP, SNHG1, SNHG16, SNHG19, SNHG8,
SNRNP70, SOX17, SPON2, SRSF5, SRSF6, STX18, TAGLN, TCIM, TERF2IP, TGFB1I1, TGFBI, THY1, TIMMDC1, TKT, TMED9, TMEM101, TMEM179B, TP53, TPI1, TRH, TRIB2, TRIM28, TSPYL2, TUBA1B, TUBA1C,
TUBB, TUBB4B, TXNDC5, TXNIP, UBA1, UBE2M, UCP2, VIM, VPS52, WDR77, WDR82, WFDC1, YWHAG, ZDHHC7, ZFAS1, ZFP36, ZNF580, ZYX
